Organism: Homo sapiens
Source: Harmonizome dataset Carcinogenome Chemical Perturbation Carcinogenicity Signatures
Set type: small molecule perturbation
Association: gene-small molecule perturbation associations by differential expression of gene following small molecule perturbation
Measurement: gene expression by L1000 assay

Increased expression (92):
- ADO (2-aminoethanethiol dioxygenase)
- CNRIP1 (cannabinoid receptor interacting protein 1)
- FGFR4 (fibroblast growth factor receptor 4)
- SNAP25 (synaptosome associated protein 25)
- KDM5D (lysine demethylase 5D)
- GNAI1 (G protein subunit alpha i1)
- NRBF2 (nuclear receptor binding factor 2)
- DDX3Y (DEAD-box helicase 3 Y-linked)
- TAF2 (TATA-box binding protein associated factor 2)
- EIF1AY (eukaryotic translation initiation factor 1A Y-linked)
- GPER1 (G protein-coupled estrogen receptor 1)
- USP7 (ubiquitin specific peptidase 7)
- USP9Y (ubiquitin specific peptidase 9 Y-linked)
- FAM32A (family with sequence similarity 32 member A)
- PCK2 (phosphoenolpyruvate carboxykinase 2, mitochondrial)
- SSBP2 (single stranded DNA binding protein 2)
- GSTT1 (glutathione S-transferase theta 1)
- MAP7 (microtubule associated protein 7)
- KDM5A (lysine demethylase 5A)
- JMJD1C (jumonji domain containing 1C)
- CD247 (CD247 molecule)
- DOCK1 (dedicator of cytokinesis 1)
- TRAPPC8 (trafficking protein particle complex subunit 8)
- ST3GAL5 (ST3 beta-galactoside alpha-2,3-sialyltransferase 5)
- CTNNAL1 (catenin alpha like 1)
- ZFY (zinc finger protein Y-linked)
- ZNF197 (zinc finger protein 197)
- RNASE4 (ribonuclease A family member 4)
- LRRN3 (leucine rich repeat neuronal 3)
- UTY (ubiquitously transcribed tetratricopeptide repeat containing, Y-linked)
- SCNN1B (sodium channel epithelial 1 subunit beta)
- TENT4A (terminal nucleotidyltransferase 4A)
- PDE6D (phosphodiesterase 6D)
- SPTSSA (serine palmitoyltransferase small subunit A)
- PPP1R3D (protein phosphatase 1 regulatory subunit 3D)
- HOPX (HOP homeobox)
- KCNK3 (potassium two pore domain channel subfamily K member 3)
- SLC6A13 (solute carrier family 6 member 13)
- RET (ret proto-oncogene)
- EAPP (E2F associated phosphoprotein)
- KANSL2 (KAT8 regulatory NSL complex subunit 2)
- MRGBP (MRG domain binding protein)
- STK38L (serine/threonine kinase 38 like)
- CAB39L (calcium binding protein 39 like)
- IMPACT (impact RWD domain protein)
- CSTF2T (cleavage stimulation factor subunit 2 tau variant)
- NCAN (neurocan)
- AIRIM (AFG2 interacting ribosome maturation factor)
- NDST4 (N-deacetylase and N-sulfotransferase 4)
- NTF3 (neurotrophin 3)
- PAPSS1 (3'-phosphoadenosine 5'-phosphosulfate synthase 1)
- SDHAF3 (succinate dehydrogenase complex assembly factor 3)
- HMGB3 (high mobility group box 3)
- ID1 (inhibitor of DNA binding 1)
- OCA2 (OCA2 melanosomal transmembrane protein)
- NOL3 (nucleolar protein 3)
- EDEM1 (ER degradation enhancing alpha-mannosidase like protein 1)
- SOCS6 (suppressor of cytokine signaling 6)
- MEX3C (mex-3 RNA binding family member C)
- HTR1E (5-hydroxytryptamine receptor 1E)
- AQP4 (aquaporin 4)
- CD101 (CD101 molecule)
- CD1B (CD1b molecule)
- KLRC1 (killer cell lectin like receptor C1)
- H2AJ (H2A.J histone)
- SS18L1 (SS18L1 subunit of BAF chromatin remodeling complex)
- CYP4B1 (cytochrome P450 family 4 subfamily B member 1)
- SNX16 (sorting nexin 16)
- MSMB (microseminoprotein beta)
- POLI (DNA polymerase iota)
- SERTAD2 (SERTA domain containing 2)
- ZNF22 (zinc finger protein 22)
- RPRD1A (regulation of nuclear pre-mRNA domain containing 1A)
- FUBP3 (far upstream element binding protein 3)
- PVALB (parvalbumin)
- TBX21 (T-box transcription factor 21)
- TRAPPC11 (trafficking protein particle complex subunit 11)
- ACTL8 (actin like 8)
- NSG2 (neuronal vesicle trafficking associated 2)
- DDX25 (DEAD-box helicase 25)
- UBE2Q1 (ubiquitin conjugating enzyme E2 Q1)
- TMA16 (translation machinery associated 16 homolog)
- PEX7 (peroxisomal biogenesis factor 7)
- FBLN5 (fibulin 5)
- ALOX15 (arachidonate 15-lipoxygenase)
- SRD5A1 (steroid 5 alpha-reductase 1)
- PPARGC1A (PPARG coactivator 1 alpha)
- SERPINI1 (serpin family I member 1)
- YWHAH (tyrosine 3-monooxygenase/tryptophan 5-monooxygenase activation protein eta)
- COX6A1 (cytochrome c oxidase subunit 6A1)
- ITGAX (integrin subunit alpha X)
- EN1 (engrailed homeobox 1)

Decreased expression (42):
- CCNB1 (cyclin B1)
- TIMM9 (translocase of inner mitochondrial membrane 9)
- HSPA1A (heat shock protein family A (Hsp70) member 1A)
- HSPA8 (heat shock protein family A (Hsp70) member 8)
- PSMB8 (proteasome 20S subunit beta 8)
- ACOT9 (acyl-CoA thioesterase 9)
- CNIH1 (cornichon family member 1)
- C2CD5 (C2 calcium dependent domain containing 5)
- PSMA3 (proteasome 20S subunit alpha 3)
- NSA2 (NSA2 ribosome biogenesis factor)
- ZRSR2 (zinc finger CCCH-type, RNA binding motif and serine/arginine rich 2)
- IFRD2 (interferon related developmental regulator 2)
- TEX10 (testis expressed 10)
- SMC1A (structural maintenance of chromosomes 1A)
- TMED1 (transmembrane p24 trafficking protein 1)
- LOC124905557 (eukaryotic translation initiation factor 1A, X-chromosomal)
- HEATR1 (HEAT repeat containing 1)
- COG2 (component of oligomeric golgi complex 2)
- LAP3 (leucine aminopeptidase 3)
- LUC7L (LUC7 like)
- DSE (dermatan sulfate epimerase)
- KDM5C (lysine demethylase 5C)
- ACTR10 (actin related protein 10)
- PPP2R2A (protein phosphatase 2 regulatory subunit Balpha)
- USP21 (ubiquitin specific peptidase 21)
- TBCA (tubulin folding cofactor A)
- FHIP2B (FHF complex subunit HOOK interacting protein 2B)
- BTN3A3 (butyrophilin subfamily 3 member A3)
- TTC4 (tetratricopeptide repeat domain 4)
- NVL (nuclear VCP like)
- TRIM25 (tripartite motif containing 25)
- RRM2 (ribonucleotide reductase regulatory subunit M2)
- ETV4 (ETS variant transcription factor 4)
- NFU1 (NFU1 iron-sulfur cluster scaffold)
- ZNF76 (zinc finger protein 76)
- TMEM106C (transmembrane protein 106C)
- MSX1 (msh homeobox 1)
- BGLAP (bone gamma-carboxyglutamate protein)
- MLST8 (MTOR associated protein MLST8)
- SNTB2 (syntrophin beta 2)
- PSMC6 (proteasome 26S subunit, ATPase 6)
- RNF144A (ring finger protein 144A)

Gene list: CRCGN015_MCF10A.TP53.M_24H:I03
benzyl-alcohol 11.11 um perturbation at 24 h in MCF10A.TP53.M (Carcinogenome)
